Gene list: CPC005 A375 24H-trifluoperazine dihydrochloride-10.0
Species: Homo sapiens
Database: Enrichr library LINCS L1000 Chem Pert
Set type: genes differentially expressed after treatment with a drug or compound
Resource: https://clue.io/

Up-regulated or higher (26):
- ACBD3 (acyl-CoA binding domain containing 3)
- IRF1 (interferon regulatory factor 1)
- KCNMA1 (potassium calcium-activated channel subfamily M alpha 1)
- DLGAP1 (DLG associated protein 1)
- CACNA1D (calcium voltage-gated channel subunit alpha1 D)
- SMC1A (structural maintenance of chromosomes 1A)
- GHR (growth hormone receptor)
- CLPX (caseinolytic mitochondrial matrix peptidase chaperone subunit X)
- ARHGAP28 (Rho GTPase activating protein 28)
- CBLL1 (Cbl proto-oncogene like 1)
- ENSA (endosulfine alpha)
- DLGAP4 (DLG associated protein 4)
- ARHGEF7 (Rho guanine nucleotide exchange factor 7)
- BATF (basic leucine zipper ATF-like transcription factor)
- CEP68 (centrosomal protein 68)
- CACYBP (calcyclin binding protein)
- MIA2 (MIA SH3 domain ER export factor 2)
- APOE (apolipoprotein E)
- GPR12 (G protein-coupled receptor 12)
- KANSL1L (KAT8 regulatory NSL complex subunit 1 like)
- CBFA2T2 (CBFA2/RUNX1 partner transcriptional co-repressor 2)
- NOTCH1 (notch receptor 1)
- ZNF329 (zinc finger protein 329)
- STK10 (serine/threonine kinase 10)
- DSG2 (desmoglein 2)
- IGF1R (insulin like growth factor 1 receptor)

Down-regulated or lower (14):
- ADD3 (adducin 3)
- ANO10 (anoctamin 10)
- ARHGAP35 (Rho GTPase activating protein 35)
- BTD (biotinidase)
- CTNND1 (catenin delta 1)
- CTSZ (cathepsin Z)
- ITGB3 (integrin subunit beta 3)
- NR2F6 (nuclear receptor subfamily 2 group F member 6)
- PMPCA (peptidase, mitochondrial processing subunit alpha)
- PNLIPRP2 (pancreatic lipase related protein 2 (gene/pseudogene))
- RARB (retinoic acid receptor beta)
- ST3GAL6 (ST3 beta-galactoside alpha-2,3-sialyltransferase 6)
- TES (testin LIM domain protein)
- ZNF821 (zinc finger protein 821)
